Silenced gene: TNFRSF10A
Species: Homo sapiens
Database: CM4AI KOLF21J CRISPRi Gene Perturbation Atlas, Harmonizome

Up-regulated genes (249):
ABI3, ACKR2, ACSBG2, ACTL8, ADAT3, AGT, AK4, AKAP14, ALDH18A1, AOC1, AQP4, ARHGAP20, ART1, ASB9, ATP2B3, C11orf87, C19orf38, C22orf31, C3, C5AR2, C7, C9orf152, CA6, CARD6, CASQ1,
CCDC163, CCDC198, CCDC9B, CCNB3, CCR4, CD160, CD36, CD53, CD8A, CDCA5, CERS6, CFAP54, CHRNB3, CITED1, CLDN16, CLEC2L, CLIP4, CLNK, CLUL1, CMTM2, CNTN6, COL6A5, CREG2, CRX, CX3CL1,
CXCR4, CYP4F12, CYS1, DAW1, DCAF4L1, DGCR2, DHRS7C, DIPK2B, DLL4, DNAAF6, DRC5, DRD2, DSG1, DUOXA1, DUXA, EMCN, ERAS, FADS1, FAM167A, FBXW9, FGF18, FIBIN, FKBP1C, FMO4, FOLR1,
FOXP3, FRAT1, FXYD2, GALNTL5, GAREM1, GBA2, GET1, GIMAP4, GNA15, GOLGA8H, GOLGA8R, GP6, GPAT2, GPD1, GPR75, GREM1, H2BW2, HCRTR2, HES4, HIPK4, IFI35, IGFL4, IL17RA, IL9R, IQCN,
ITGB7, JRKL, KCNE4, KCNK1, KLLN, KNG1, KPNA7, LCNL1, LEMD3, LGALS7B, LILRB3, LORICRIN, LPAR6, LRG1, LRRC72, LYVE1, MAGEL2, MAMDC4, MAP4, MARCOL, MBD2, MEIS1, MEP1A, MEPE, MSANTD1,
MT1A, MYBPC3, MYH13, MYL10, MYMX, MYO1G, MYOF, MZT2A, NCF4, NCMAP, NDUFS6, NGF, NKX6-2, NLRC3, NMUR2, NOC3L, NOX3, NPC1L1, NR0B1, NWD1, OIT3, OPRM1, OPTC, OR10A2, OR2A14,
OR2AG1, OXCT2, P2RX3, PCDH12, PGR, PHOX2A, PIK3C2G, PLA2G3, POTEI, PPP1R27, PROZ, PRR14, PRRX1, PRTN3, PTGS1, PTPN20, PTPRC, PTPRQ, RAB30, RAB6D, RAG2, RAX2, RHCE, RHCG, RMI2,
RNF20, RPL29, RPL3L, RPS17, RSPH4A, RSPO1, RTL4, RTN4RL1, SAA2, SARNP, SCN3A, SH2D1B, SHLD2, SIGLEC5, SIX6, SLC2A7, SLC45A2, SLC5A1, SLC5A7, SLCO2B1, SMIM38, SP100, SPACA1, SPATA22, SPATA31G1,
SPEGNB, SPNS2, SPSB3, SQLE, STK26, TACR3, TBC1D5, TBL1X, TBPL2, TBX18, TBX20, TEKT5, TEX53, TF, TGM7, THAP9, TICAM1, TIPRL, TLE4, TM4SF20, TMEM132B, TMEM186, TMEM238L, TMPRSS4, TNFRSF9,
TNFSF10, TOPAZ1, TOX2, TRIM63, TRPM2, TTC24, TTC7B, TYRP1, UBA7, UMODL1, UNC45B, URAD, UTS2R, VWA3A, WIPF1, ZBTB35, ZBTB7B, ZCCHC4, ZEB2, ZGLP1, ZHX1, ZNF235, ZNF358, ZNF366
